Lead(IV) Acetate-600 mg/kg in Saline-Rat-Spleen-5d
Rattus norvegicus, Enrichr library DrugMatrix

Set type: genes differentially expressed in rat or human cells and tissues after a compound
Resource: https://ntp.niehs.nih.gov/drugmatrix/

Up-regulated or higher (323):
Acp5, Acta2, Adgre5, Aif1, Akr1a1, Akr1b1, Aldh16a1, Anapc2, Ap2m1, Aph1a, Apoa1, Apoe, Arap1, Arhgap45, Arhgdib, Arhgef18, Arhgef7, Arid2, Arl5c, Arpc1b, Atp5f1d, Atp5mc2, Atp5mc3, Atp5pb, Atp6v1c1,
Bach1, Baz1b, Bin1, Bloc1s2, Bms1, Brd2, Brd4, Brd9, Bri3, Bsg, C1qa, C1qb, C1qc, Cabin1, Capg, Cavin3, Cc2d1b, Ccl5, Cd63, Cd74, Cdc42, Cdk19, Chd3, Chd8, Chkb,
Clic2, Clic5, Clk4, Cln6, Cmtm7, Cnot9, Cnpy3, Coa5, Commd4, Copb2, Cops4, Cops9, Coro1b, Cotl1, Cox19, Crebbp, Crtc2, Csrp1, Cstb, Ctdsp1, Ctla2a, Ctsc, Ctss, Ctsz, Cxcl10,
Cxxc5, Cyb561a3, Ddi2, Degs1, Dennd4b, Desi2, Dnase1l3, Dpp7, Dynll1, Eif3g, Eif4e2, Eif4ebp1, Emc3, Entrep3, Erp29, Eva1b, Fam3a, Fam76a, Fbln5, Fbxw11, Fcf1, Fcgr3a, Fcgrt, Fcna, Fermt3,
Fkbp1a, Flna, Fmnl1, Fnbp4, Gar1, Git2, Glmp, Gnb1, Gpx3, Grn, Gstm1, Gsta3, Gstp1, Gstt3, Gtf2b, Gtpbp2, Hcfc1r1, Hck, Helz2, Hip1r, Hipk2, Hmgb2, Hmgn3, Hmox1, Hspa8, Htra1,
Iah1, Id3, Idh3g, Ik, Ints14, Irf5, Irf7, Itgb2, Kansl2, Kcnn4, Pnp, Kmt2b, Kmt2e, Kmt5c, Lamp1, Lamtor1, Lamtor2, Larp7, Lat, Lck, Ldha, Limd2, LOC100910973, LOC100912041, LOC120101643,
LOC641523, LOC682398, Lrg1, Lrp1, Lsp1, Ly86, Macroh2a1, Maf1, Map3k12, Map4k2, Mob1a, Mpnd, Mrpl10, Mrpl17, Mrps18b, Mtarc2, Myh9, Myo1g, Myo9b, Ndufb8, Nedd8, Nek7, Nherf1, Niban2, Nisch,
Nkg7, Npc2, Npm1, Nudt21, Numa1, Pan3, Pbx2, Pgap2, Pgghg, Pgls, Phlda3, Pik3cd, Pilrb2l2, Pip4p1, Pitpnm1, Plac8, Plec, Plekha1, Pmvk, Pnpla2, Pnrc1, Pold4, Polr1h, Ppp1ca, Ppp1cc,
Ppp1r18, Ppp3ca, Prdx1, Prex1, Prkag1, Prkd2, Prkd3, Psma4, Psma6, Psmb10, Psmb3, Psmb7, Psmb9, Psmc5, Psmd13, Psmd6, Psme1, Tep1, Ptp4a3, Ptpn18, Pts, Pttg1ip, Pycard, Rack1, Ramp2,
Rarres2, Rasa3, Rere, Rfx7, RGD1561181, RGD1563521, Rgs19, Rheb, Rhog, Rnaset2, Rnf114, Rnf5, Rnh1, Rpl10a, Rpl12, Rpl21, Rpl29, Rpl32, Rpl39, Rps10, Rraga, RT1-DMa, S100a9, Sae1, Samm50,
Scamp4, Sdf2l1, Sec31a, Selenop, Selenow, Septin1, Serp1, Serping1, Sert1, Sf3b2, Sft2d1, Slc25a36, Slc40a1, Slc48a1, Slu7, Smad5, Smim29, Snip1, Sod1, Spic, Srrm1, Srrm2, Srsf5, Stip1, Stk38,
Strn4, Sub1, Swi5, Syk, Tagln, Taldo1, Tap1, Tbc1d2b, Tbca, Tcof1, Tle5, Tmbim6, Tmem14c, Tmem176a, Tmem222, Tpt1, Traf3ip2, Traf3ip3, Trappc6a, Trex1, Trim28, Trir, Trrap, Ttc1, Tuba1b,
Tubb5, Tyrobp, Ube2z, Ubr4, Ucp2, Unc119, Unc45a, Usf2, Usp3, Vcam1, Vim, Vps29, Vps9d1, Wbp2, Yipf1, Ypel3, Ywhag, Zcchc7, Zeb1, Zfp36, Zfp414, Znrf1

Down-regulated or lower (277):
Abcb10, Abhd8, Abi3bp, Acaa2, Adora3, Akap4, Alas2, Alox15, Alpk3, Amfr, Amy2-ps2, Ankrd10, Ankrd13c, Anp32e, Anxa1, Arf4, Asic3, Asxl1, Atp1b1, Atp2b1, Atp5f1a, Atp6ap2, B3GNT1, Baat, Banf1,
Bcap31, Bcas2, Bnip3l, Bpgm, Brk1, Brox, Btf3, Btg2, Bzw2, C17h6orf62-ps1, Ca2, Calm3, Capn15, Cblb, Ccl6, Ccna2, Ccnt2, Cd53, Cdca4, Cdkn2c, Cdr2, Cdv3l1, Cela1, Cept1, Chmp5,
Chst10, Churc1, Cib1, Cisd1, Clec4a3, Clps, Clta, Cp, Cpa1, Cpb1, Cpeb4, Ctrl, Cxcl12, Dapk1, Ddx24, Ddx42, Ddx6, Dennd5a, Dhrs1, Dhrs11, Dnajc9, Dstn, Dusp2, Dusp7, Dync1i2,
Dyrk2, Ece1, Eef1b2, Eef1e1, ELA2, Emb, Esd, Ewsr1, Exoc3l4, Faap24, Fam117a, Fam174a, Fcmr, Fech, Foxa3, Foxn3, Fth1, G3bp2, Gabarap, Gapvd1, Gda, Ghdc, Gldc, Glod5, Glul,
Gspt1, Gsta2, Guk1, Gypc, H2az2, Hadhb, Haus4, Hemgn, HIAT1, Hmbs, Hmga2, Hmgb1, Hnrnpk, Hnrnpm, Hrg, Hspa5, Hspe1, Ibsp, Immt, Inhbe, Ip6k1, Irf2bpl, Jchain, Kank1, Katnbl1,
Kcna2, Kel, Kmt2c, Krcc1, Kti12, Lage3, Lcp1, Ldhal1, LOC120102456, LOC366772, Lrba, Ltap1, Lyl1, Lyz2, Mag, Marcks, Med1, Memo1, Mgat3, Mier1, Mki67, Mkrn1, Mmp14, Mmp2, Mpp1,
Mrfap1, Mrps5, Mthfd2, Mxd4, Nfe2, Nlgn2, Nme2, Notch2, Nptxr, Nxt1, Pabir1, Pacc1, Papss1, Pcbp1, Pecr, Pfdn1, Pgap6, Pgk1, Pkd2, Pklr, Pla2g1b, Pld2, Pon2, Popdc2, Ppp4r3a,
Prc1, Prdx2, Prelid1, Prph, Prps1, Prr13, Psmb4, Ptcd3, Ptgds, Ptpa, Ptpn11, Ptpn6, Qki, Rab5if, Rab6a, Rai14, Ran, Rassf5, Rbbp7, Rbm3, Rbm39, Rnase4, Rnf10, Rnps1, Rpl10,
Rpl35a, Rpl6, Rps15, Rps7-ps20, Rps8, Rpsa, Rrm1, Rrp7a, Rsad2, RT1-Da, Sars1, Scn4a, Sdcbp, Sec11a, Secisbp2l, Selenof, Septin4, Septin5, Serpini2, Shmt2, Skap2, Snrnp27, Snrpb, Snrpel1, Snw1,
Snx3, Snx5, Son, Spon2, Stard7, Stmn1, Sumo3, Sycn, Sypl1, Tacc3, Tacr1, Tagln2, Tcf7, Tcp1, Tfrc, Tgoln2, Tln2, Tmcc2, Tmed2, Tmed7, Tmed9, Tnf, Tprg1l, Trak2, Tram1,
Trappc13, Trim27, Trnt1, Tsc22d4, Tspan3, Txn1, Uba2, Ube2b, Ube2j2, Uqcrh, Urod, Usp2, Vdac3, Vegfa, Vmp1, Vps51, Vps72, Wdr1, Wipf1, Xpo7, Ybx3, Ypel4, Zc3h15-ps3, Zc3h7a, Zfand6,
Zfc3h1, Zfp638
